Gene list: INCA-6
Species: Homo sapiens
Database: Enrichr library LINCS L1000 Chem Pert Consensus Sigs
Set type: genes differentially expressed after treatment with a drug or compound
Resource: https://maayanlab.cloud/sigcom-lincs/#/Download

Up-regulated or higher (247):
AUTS2, TALDO1, ME1, NME4, CAPN2, CTSS, SLC7A8, MSRB1, CDS1, RAP2B, FOSL1, HMOX1, CDC25A, FAM114A1, RHOB, SNX13, VOPP1, SERPINB5, RXRA, ZNF239, CIAO3, MARCKS, SOWAHC, PGD, ABCC3,
VEGFA, MAFB, CA12, MUC4, LGALS3, WNT5A, MYC, STK24, MMP12, RBM47, TSPAN5, DHDDS, DNAJB1, DNAJC7, ALDH2, MS4A6A, TBL1X, FOXC1, MRPS2, BRINP1, NQO1, AKR1B10, GOLM1, MNDA, AGR2,
JAK2, BAD, KLF4, WTAP, HIRA, DUSP3, NT5E, HMGCS2, TMEM176B, PSMC3, ZBTB38, UNKL, GCLM, MAP7, PCYOX1, SRGN, SHB, GDI2, CHI3L1, SMAP1, PSMD11, LASP1, TBC1D9, CAST, UAP1,
STX6, CHAC1, MRPS16, EPCAM, CKS2, IMPA2, CAMK2N1, AKR1C2, MYO6, CCND2, BLNK, CEBPG, WNT5B, CALML4, SATB2, RMND1, VTI1B, UGDH, GPX2, DUSP5, SET, PCSK1N, CCR2, FCGR2B, JAG1,
TGIF1, SMAGP, EMX2, NIT2, CLDN10, SS18, PON2, EPS8, ECPAS, HSPA6, AKR1C1, PLEKHF2, ALDH1A1, LYN, RNASE6, SEL1L3, SLC3A1, LYRM4, LGALS2, HNMT, LYZ, FOXG1, FHL2, TNFRSF17, TXN,
TPBG, ENOPH1, CXCL9, PDGFA, PIR, BASP1, CTBP2, GFAP, VAMP8, TESK1, EIF3A, KCMF1, NOTCH2NLA, CCDC6, MXI1, SORBS2, CBR3, GATAD2A, ZWINT, MMP7, CHL1, PLPP3, SERPINE2, ADNP, KLHL21,
MUC2, ASB13, CD163, ECI2, KRAS, HTATIP2, TUBB2A, KEAP1, ODC1, CD2AP, TXNDC9, UGT2B17, ADM, SMAD1, EIF1AY, RNF19B, CPT1A, GSAP, PRMT5, PSMF1, PLBD1, TP53, ZNF91, DDX3Y, FCGBP,
ASNS, SHTN1, GLRX3, PPP4R1, DENND1B, HERPUD1, SPINK1, EPHX1, POU2AF1, UCHL1, PNMA1, TNFAIP8, RAP2A, JCHAIN, ASXL2, AKR1C3, PPP1R26, BTG1, CPVL, PPOX, COA3, GALNT3, GRIA2, MREG, PAK1,
S100A10, LRP8, CXCL8, AVEN, ANP32B, PAEP, PLPPR1, ALDH3A1, BAG3, CLCA1, PSMB4, PTPN2, NELL2, PCK2, RPS4Y1, COG2, SEH1L, STEAP1, RBM3, FZD10, CPA3, SRPK2, GAREM1, FTH1, PRR7,
UPP1, EIF5, HSPA8, SLC7A7, TKT, TES, TCP1, SLC7A11, FJX1, PSAP, KCNJ16, ABHD2, GLIPR1, KDM5D, EPB41L4B, HSPA1A, ZBTB20, TXNRD1, TNFRSF11B, FGFR1, CEBPA, IER5

Down-regulated or lower (246):
ABCA8 ACADM ACSL3 ACTA1 ACTN2 ACYP1 ADA ADAM10 ADARB1 ADGRG6 ADGRL2 ADH1B ADIPOR2 AEBP1 AKAP11 ALDH1A3 ANGPT1 ANOS1 ANXA3 AOC3 AOPEP APOA1 APOD AQP1 ARHGAP29
ARHGDIB ARID4B ATAD2 BCHE BCL11B BST2 C1QTNF3 C3 C7 CALR CAPN3 CASP2 CASQ2 CAV1 CAVIN2 CCL20 CCN1 CD36 CD69 CDKN1C CEACAM1 CEACAM6 CHCHD7 CHD9 CHRDL1
CKM CLDND1 CLEC2B CLIC5 CNPY3 COL14A1 COL15A1 COMP CSRP2 CYP4B1 CYTL1 DEPTOR DES DHCR24 DLK1 DNAJA3 DNAJB6 DPP8 EDNRB EFEMP1 EFHD1 EGFL6 EIF2S3 ELOVL5 ENO3
ENPP2 EPB41L2 ERGIC2 FABP4 FABP7 FADS1 FAM8A1 FASTKD5 FBLN1 FBLN2 FDPS FHL1 FN1 FNBP1 FUBP1 FXYD1 FXYD3 FZD6 GAS1 GAS7 GLS GNAS GPATCH8 GSN HEG1
HERC5 HMGCS1 HNRNPH2 HSPB8 HSPG2 IDI1 IFI27 IFI44 IFI44L IFI6 IFIT1 IFITM1 IFITM2 IFITM3 IGFBP5 IL13RA2 IL2RG IMPA1 INSIG1 ISG15 ISL1 ITGB4 ITM2B JAM3 KIF20A
KLHL41 KLK11 KRT10 KRT7 LAMP3 LAMP5 LDLR LGALS3BP LIMK2 LIPG LPIN1 LRRC17 LUM LY6E MACF1 MAGEA12 MAGEA3 MAGEA6 MBNL2 MDH1 MEIS1 MFAP4 MFGE8 MGP MICAL1
MN1 MOAP1 MPDZ MSMO1 MTUS1 MX1 MX2 MXRA7 MYBPC1 NDUFA6 NLRP2 NPY OAS2 OAS3 PCSK5 PDLIM3 PEG10 PIEZO2 PILRB PIN1 PKIA PLAT PLXND1 PMP22 PRDX2
PTGER4 PXDN PYGM RAMP3 RAPGEF5 RBM26 RGS16 RNF144A RNF167 RRAS RSAD2 RTN2 SC5D SCG2 SCML1 SCNN1A SELENOW SEMA3B SERPINB2 SERPINB9 SERPING1 SFRP1 SLC25A4 SLIT3 SLPI
SMC1A SMPX SOX11 SPARC SPG11 SQLE SREBF1 SRSF5 ST6GALNAC5 STARD13 STAT1 STK26 STOM STX16 SVIL SYPL1 TBC1D4 TCTA TFRC TGFBR3 TGM2 THOC2 TIA1 TIE1 TIMP3
TLE4 TMBIM6 TMSB15A TMX4 TNFRSF10B TNNC1 TNNI2 TNNT1 TPM2 TPM3 TSPAN13 TXNIP UFM1 UQCR11 USP18 USP33 VAMP1 VCL WWTR1 XAF1 ZBED2
